Organism: Homo sapiens
Source: Harmonizome dataset LINCS L1000 CMAP Signatures of Differentially Expressed Genes for Small Molecules
Set type: small molecule perturbation
Association: gene-small molecule associations by differential expression of gene following small molecule perturbation
Measurement: gene expression by L1000 assay

Increased expression (7):
- 1060P11.3
- CCL8 (C-C motif chemokine ligand 8)
- CHAC1 (ChaC glutathione specific gamma-glutamylcyclotransferase 1)
- CXCL12 (C-X-C motif chemokine ligand 12)
- KRT19 (keratin 19)
- KRT81 (keratin 81)
- MFAP4 (microfibril associated protein 4)

Decreased expression (13):
- NNMT (nicotinamide N-methyltransferase)
- PLBD1 (phospholipase B domain containing 1)
- IL7R (interleukin 7 receptor)
- CA12 (carbonic anhydrase 12)
- PLAC8 (placenta associated 8)
- GALNT12 (polypeptide N-acetylgalactosaminyltransferase 12)
- LAMP5 (lysosome associated membrane protein 5)
- CXCL14 (C-X-C motif chemokine ligand 14)
- AKAP12 (A-kinase anchoring protein 12)
- CD93 (CD93 molecule)
- FPGS (folylpolyglutamate synthase)
- LDHB (lactate dehydrogenase B)
- MAOA (monoamine oxidase A)

Set: BRD-A29437505_-666_MCF7_6.0_h_10.0_um
